Gene set: Ubenimex-1300 mg/kg in Water-Rat-Kidney-3d
Species: Rattus norvegicus
Database: Enrichr library DrugMatrix
Set type: genes differentially expressed in rat or human cells and tissues after a compound
Resource: https://ntp.niehs.nih.gov/drugmatrix/

Up-regulated or higher (367):
Ldhal1, Cox14, Msrb1, Txnl4b, Psma6, Higd2a, Rbbp7, S100a4, Slc7a7, Npm1, B3galnt1, Mrps30, Tyrobp, Rpl12, Spp1, Ncbp1, Pfdn1, Sft2d1, Acadvl, Fbln5, Mrps7, Rims2, Pttg1ip, Paqr6, Taldo1,
Kdelr1, Hadhb, Uqcrc2, Timm23, Psme1, Prr14l, Rps6, Taf11, Mcrip2, Psma1, Cops4, Mcee, Rbis, Shmt2, Srsf5, Eif2s1, Septin1, Cryab, Pxmp4, Kgd4, Ddit4l, Mrpl9, Psat1, Clk4, Prdx1,
Atp5po, Slc6a8, Ppa1, Sdhb, Prp2, C1qbp, Eif4ebp1, Plekha1, Plpp3, Cpt1a, LOC120101643, Grhpr, Kifap3, Pbld1, Dram2, Rbm8a, Hprt1, Cdh1, Nae1, Csrp1, Wfdc2, Anapc2, Decr1, Rpl32, Fbxw5,
Slc37a4, Rpl10, Ugdh, Ctsf, Popdc2, Ren, Grpel1, Cyp51, Ttc1, Sar1b, Emc3, Rps11, Bnip3l, Ggh, Gatm, Tcp1, Cdc50a, Selenof, Snx3, Lamtor1, Rab11a, Hexa, Ndufa5, Pck2, Acadl,
Ssr2, Trir, Atp5pb, Rpsa, Prodh2, Atp6v1c1, Mrpl32, Nit1, C5h1orf210, Dnpep, Ubqln1, Gstt3, Apoo, Tbca, Psmc2, Tmem223, Rin2, Sdcbp, Cyp4b1, Phb2, Mrps25, Rps19, Idh3g, Iah1, Vps29,
Gadd45a, Gnptg, Glyatl2, Tst, Cyb5a, Adi1, Rarres2, Psmb3, Cdk5, Btf3, Cdipt, Rapgef5, Cltrn, Pgam1, Dao, Slc25a45, Epb41l5, Fgf9, Aldh3a2, Eif2s2, Mgst1, Map4k3, Psmd13, Tagln2, Plat,
Srsf11, Trap1, Bsg, Anxa1, Lyz2, Sparcl1, Hadh, Cbfb, Cpq, Sertad1, Adtrp, Selenop, Uba2, Kat2b, Pef1, Mrpl53, Ccng1, Tspan12, Psmd5, Rps10, Tnfrsf12a, Psmb10, Wdr12, Babam2, Tmem80,
Nudt7, Rela, Cops9, Cln6, Ptpro, Lgals3, Dnaja2, Psmc4, Bola1, Uxt, Fkbp1a, Mrpl28, Resf1, HIST1H4B, Cavin3, Urod, Zfp354a, Gda, Acsl4, Dohh, Scoc, Gsta3, Ctsl, Pisd, Snw1,
Erlin1, Gars1, Canx, Rpl10a, Tagln, Ube2b, Tarbp2, Ca2, Cxcl16, Slc3a2, Eif4a1, Atp5f1d, Tmed7, C18h18orf32, Laptm4b, Pnrc2, Dpp7, Tatdn2, Mrps33, Il33, Mgmt, Sult1c2a, Ccni, Cnppd1, Htra1,
Lars1, Arf4, Calml4, Glod5, Polr2g, Wbp2, Ehhadh, Ndufs7, Rbpms, Papss1, Ddc, Havcr1, Snx5, Gpx3, Cmbl, Psmd12, Samm50, Ywhah, Comt, Vmp1, Txndc15, Tmem14c, Snx2, Trappc2l, Rps3a,
Ubl3, Igfbp3, Klk1b3, Acaa1b, Uqcc2, Ldha, Rhoa, UGT1A6, Cd63, Cd44, Anp32a, Itm2c, Tmem256, Tubb4b, Yipf1, Vps51, Mpc1, Pitpnb, Ndufb11, Dnajc15, Immt, Cog2, RGD1561181, Rps15, Ppp2ca,
Bex3, Rhoc, Cib1, Spns1, Slc25a33, Rpl39, Lage3, Col6a3, Yrdc, Mrpl16, Nubp1, Ctsh, Rhcg, Alas1, Klc4, Actl6a, Rps20, Atp5mc3, Fcf1, Eif3g, Tollip, Slc31a2, Arid2, Sdf2l1, Bdh2,
Gal, Psmd3, Fgl2, Psma4, Mrps31, Cd74, Tpm4, Atp5mc1, Zfp91, Necap1, Ppp1ca, Nap1l4, Mrps23, Nudt14, Tbce, RGD1563521, Hspa8, Atp6v1h, Mrpl17, Psmd6, Fmo1, Rnf5, Tmem252, Xpo1, Vps25,
Psmb7, Nfe2l2, Ppie, Rack1, Nlgn2, Tfam, Prpsap2, Cdk19, Tgm2, Chac1, Gdi2, Pggt1b, Timm10, Gsta2, Pccb, Tsen34, Kcna2, Trappc6a, Itpa, RT1-Da, Copb2, Dus1l, Timm8a1, Sub1, Skic8,
Med6, Acsm2, Asns, G0s2, Ermp1, Sec11a, Nudt16l1, Glrx3, Bola3, Septin4, Timm13, Manba, Nat8f3, Dusp7, Nme1, Eif5, Acaa2

Down-regulated or lower (233):
Spp2, Dusp3, Slc4a4, Wsb2, Bkgd, Coa5, Cndp1, Calb1, Aadat, Ces1c, Pnp, Smpd1, Pah, Nnt, Rab29, Rida, Pts, Bri3, Arl2bp, Ahcy, Rybp, Ybx1, LOC103690178, Gc, Tff3,
Acss2, Atp6v0b, Fahd1, Hao2, Cul3, Hmgn1, Zeb1, LOC690109, Echs1, Espn, Acta2, Son, Xpo7, Ndufb10, Mtch2, Rps8, Lamb1, Ndufb7, Esd, Pxmp2, Dpp4, Hmga2, Snn, Galnt11, Cryz,
Tln1, Rnaset2, Ndufb8, Hp, Clta, Serpina3c, Cycs, Apoc1, H1f0, Epcam, Kctd6, Irf2bpl, Lypla2, Inhbe, Bach1, Tmem183a, Ndufs2, Ghdc, Klf9, Ndufs6, Ehd1, Spop, Hnmt, Atp6ap2, Nfib,
Atp5f1a, Bud31, Atp5f1c, Ip6k1, Klc2, Dgkg, Pdk2, Hsbp1, Larp4b, Ewsr1, Sdhd, Thnsl2, Akr7a3, Fbp1, Fth1, Wdr13, Rbpms2, Hoga1, Atp6v0e2, Acox1, Txn1, Gucy1b2, Slc3a1, Clcnka, Med1,
Ankrd13c, Slc7a12, Cux1-ps1, Clp1, Galm, Hrg, Etfb, Myh9, Aldh6a1, Lactb2, Pklr, Anapc5, Apoe, Pth2r, Mif, Nomo1, Zfp36l2, Abhd14a, Cfl1, Odc1, Slco1a1, Mrpl27, Hand1, Ldhd, Nptxr,
Fam120a, Stmn1, Pecr, Thada, Pabir1, Aspg, Camk2n1, Igfbp5, Pck1, Crat, Lrp2, Slc39a8, Prph, Alas2, Dyrk2, Perp, Sostdc1, Palm2akap2, Smad5, Tns1, Serping1, Lrpap1, Apcs, Akap17a, Zfp36l1,
Egf, Mrfap1, Sult1e1, Umod, Sypl1, Cisd3, Crym, Tmed9, Hspa5, Sarnp, Scn4a, Trak1, Stt3b, Ctdsp1, Tsc22d1, Amfr, Ibsp, Pgk1, Slc25a52, Gclc, Mgat3, Mpp1, Ppfibp1, Kank1, Nme3,
Nherf1, Rab6a, Kiaa1191, Gng13, Akr1a1, Ndufa3, Actr10, Gclm, Atp5mf, Osgin1, Sult1a1, Haao, Hmgb1, Hk1, Micos10, Adora3, Glul, Slc25a10, Dek, Gpm6a, Tpt1, Slc25a30, Rpl23, Sptbn1, Adss2,
Txnip, Nlrp6, Fam20c, Hibadh, Qki, Vdac3, Ndufv2, Rpl6, Cisd1, Sparc, Fmo3, Slc22a12, Cyp2e1, Tacr1, Xylb, Acy1, Ptpn11, Use1, Id2, Pyroxd2, Gstp1, Sert1, Mmp2, Uqcrh, Eci3,
Kansl2, Chpt1, Slc22a2, Chd1l, Capn15, Prkar2a, Stmp1, G6pc1
